CPC014 HT29 6H-tretinoin-10.0
Homo sapiens, Enrichr library LINCS L1000 Chem Pert

Set type: genes differentially expressed after treatment with a drug or compound
Resource: https://clue.io/

Up-regulated or higher (33):
ADRA1A, ADSL, AGO2, AP2B1, APEH, ATXN1, BCL10, BEX4, BMAL1, BRAP, CAPRIN1, CTRB2, DNAJB1, EPRS1, EPS8, FKBP1A, GFI1, ITSN1, KCNA10, KCNA2, KLK13, NPBWR2, OGT, PHKG2, PLCB3,
PMP22, PPP2R5D, PTK2B, RNH1, TBC1D1, TP53BP1, TRIM13, TRPM3

Down-regulated or lower (13):
AP2S1 FMO5 CSGALNACT2 TJP1 AKAP13 ADAM17 ASGR2 NRG1 ARID3B NRIP3 CEP85 ACKR4 SERPINA6
